Organism: Homo sapiens
Source: Harmonizome dataset CM4AI KOLF21J CRISPRi Gene Perturbation Atlas
Set type: gene perturbation
Association: gene-gene perturbation associations by differential expression of gene A following perturbation of gene B
Measurement: gene expression by RNA-seq

Increased expression (258):
CFAP206, ITGA11, PNLIPRP1, HTR1B, SLC9A2, TF, OSGIN1, TUBB8, OCM, SLAMF1, UTS2B, LTBP2, CFAP45, TMEM171, HSPB2, IL15RA, DGCR6, SERTM2, LCN12, DRC1, ATP13A5, ANKRD63, SLC10A4, TM6SF2, EPOP,
INSL6, RBM44, CATIP, CD96, SLC6A2, VTN, IGFL2, LURAP1L, SLC22A14, SLC22A16, ACR, HNF4A, NTRK1, GJA4, UPK3A, ALB, INHBB, SLC22A11, CD209, ADTRP, ARSF, TRIM72, SLC39A5, RFPL2, PTGFR,
GUCY2F, PTGER2, TMEM217, KHDC3L, LACTBL1, SSTR5, FABP4, TRIM15, ZEB2, NDST4, OR2B6, DPEP2, CPLX4, CXorf65, OR2AG2, TKTL1, CD300A, GMNC, CPNE8-AS1, CD300LF, MYH6, DUSP8, FOXN4, TBC1D3L, SLC2A2,
OR1C1, TREX2, SPATA22, LTB4R2, GBP3, LIPT2-AS1, DEFB109B, CIMIP3, CLEC20A, TEX13C, PCARE, TMEM275, DERPC, HAO2, GATA3, GATA6, TUBA4B, MSX1, SPMAP2L, ANXA10, VSX2, CLEC3A, ZBTB16, PCDHA2, FPR2,
PRB1, SCRT1, OR2A14, CNTN6, LTF, PCDHGC5, GDF7, LRRC71, TAS1R1, TIMD4, PTH, AMY2B, ZNF98, APOF, FGF10, OR56B1, KRT222, TBC1D10C, GOLGA6A, COL22A1, RTN4RL1, TEX36, PLET1, TEX35, RGPD5,
FRMPD2, SPNS3, CDH10, KCNK15, DRD3, NKPD1, KNCN, ZNF534, APOD, HS3ST6, GP1BB, OR52L1, ZNF132, IGFBP7, DHRS7C, OXGR1, ZNF541, IER5L, EFCAB9, GSTT2B, STMND1, ACKR1, POTEF, MT1A, USP37,
C2CD4B, ATP1A4, SMCO3, CCDC83, PDCD1LG2, FAM161B, C19orf18, BOLA2, KCNA1, CYP4A22, NWD2, OPALIN, FTSJ1, SYT5, CHRNB2, SLC18A3, LDHC, BTG4, ITGAM, CLEC9A, PITX3, PRG2, OR51I2, IL17B, MCCD1,
ALOXE3, DMBT1, POPDC2, KLK7, CHRNA6, NLRP5, SLC17A8, ZC3H11B, ITGB2, NLRP1, TBX1, MDM4, TLCD3B, NOXO1, NCAPG, PCDHB2, IL18BP, GRB7, NDUFA3, FA2H, VIRMA, EBNA1BP2, RBM18, DOLPP1, VEGFC,
ASPSCR1, LNPEP, SLC25A33, ACADL, VPS33A, KIF4A, SMTNL1, ZNF283, COL17A1, H1-0, RAB1B, PFDN4, SMAD1, NOL12, TMEM18, TBC1D24, STK11IP, GPALPP1, METTL1, ZNF419, DHRS11, RBL1, HYCC2, GALNT8, MRPL30,
ACAP2, CA10, PLAAT3, CACNG5, TDRP, OAT, CAP2, FOXO1, TARBP2, BCCIP, USP10, HDAC6, AR, IGBP1, MRM2, LRRC26, TP53INP2, ADAM11, LMO2, MTTP, SEL1L2, CFAP70, SLMAP, TMPO, DRC9,
FEZ2, PIGH, CHD2, HSPA14, IQCH, CWC27, LRRC3, ITPR1

Decreased expression (148):
- SLC16A8 (solute carrier family 16 member 8)
- CALHM2 (calcium homeostasis modulator family member 2)
- THEM6 (thioesterase superfamily member 6)
- HYAL3 (hyaluronidase 3)
- PLA2G2A (phospholipase A2 group IIA)
- FGF18 (fibroblast growth factor 18)
- ATAD3C (ATPase family AAA domain containing 3C)
- CNTF (ciliary neurotrophic factor)
- CRB1 (crumbs cell polarity complex component 1)
- ZNF491 (zinc finger protein 491)
- C1orf56 (chromosome 1 open reading frame 56)
- ETNPPL (ethanolamine-phosphate phospho-lyase)
- FGF23 (fibroblast growth factor 23)
- P2RY2 (purinergic receptor P2Y2)
- EVPL (envoplakin)
- SLC25A45 (solute carrier family 25 member 45)
- SP6 (Sp6 transcription factor)
- NAT16 (N-acetyltransferase 16 (putative))
- TMEM51 (transmembrane protein 51)
- CMTM2 (CKLF like MARVEL transmembrane domain containing 2)
- TGM2 (transglutaminase 2)
- ICAM4 (intercellular adhesion molecule 4 (Landsteiner-Wiener blood group))
- LRRC32 (leucine rich repeat containing 32)
- C17orf107 (chromosome 17 open reading frame 107)
- PCDHGB4 (protocadherin gamma subfamily B, 4)
- LOC124904542 (uncharacterized LOC124904542)
- KLF4 (KLF transcription factor 4)
- RNF112 (ring finger protein 112)
- TP63 (tumor protein p63)
- TMEM179 (transmembrane protein 179)
- CFAP141 (cilia and flagella associated protein 141)
- IL1R1 (interleukin 1 receptor type 1)
- SAMD15 (sterile alpha motif domain containing 15)
- MARK4 (microtubule affinity regulating kinase 4)
- RASD1 (ras related dexamethasone induced 1)
- CFAP52 (cilia and flagella associated protein 52)
- IRF4 (interferon regulatory factor 4)
- PCDHB11 (protocadherin beta 11)
- S100B (S100 calcium binding protein B)
- LIF (LIF interleukin 6 family cytokine)
- GABRB2 (gamma-aminobutyric acid type A receptor subunit beta2)
- ENTPD3 (ectonucleoside triphosphate diphosphohydrolase 3)
- DDX60L (DExD/H-box 60 like)
- PTPRB (protein tyrosine phosphatase receptor type B)
- NKD2 (NKD inhibitor of Wnt signaling pathway 2)
- MLIP (muscular LMNA interacting protein)
- TCTN3 (tectonic family member 3)
- ADIPOR1 (adiponectin receptor 1)
- PPP1R11 (protein phosphatase 1 regulatory inhibitor subunit 11)
- MAST4 (microtubule associated serine/threonine kinase family member 4)
- KBTBD12 (kelch repeat and BTB domain containing 12)
- SHC3 (SHC adaptor protein 3)
- ADD3 (adducin 3)
- SERPING1 (serpin family G member 1)
- MTCL3 (MTCL family member 3)
- SYCE1L (synaptonemal complex central element protein 1 like)
- TMEM131 (transmembrane protein 131)
- VDAC1 (voltage dependent anion channel 1)
- CD82 (CD82 molecule)
- XRCC1 (X-ray repair cross complementing 1)
- INCENP (inner centromere protein)
- SLC39A14 (solute carrier family 39 member 14)
- ZFP1 (ZFP1 zinc finger protein)
- CCNB2 (cyclin B2)
- PGAP2 (post-GPI attachment to proteins 2)
- SGCZ (sarcoglycan zeta)
- KCNA3 (potassium voltage-gated channel subfamily A member 3)
- PPP6R1 (protein phosphatase 6 regulatory subunit 1)
- IDI1 (isopentenyl-diphosphate delta isomerase 1)
- TTC9C (tetratricopeptide repeat domain 9C)
- CCR10 (C-C motif chemokine receptor 10)
- NOS2 (nitric oxide synthase 2)
- SLC30A6 (solute carrier family 30 member 6)
- MYO15A (myosin XVA)
- OR3A2 (olfactory receptor family 3 subfamily A member 2)
- BTN3A1 (butyrophilin subfamily 3 member A1)
- BRMS1L (BRMS1 like transcriptional repressor)
- LZTR1 (leucine zipper like post translational regulator 1)
- EFNB2 (ephrin B2)
- LARP4B (La ribonucleoprotein 4B)
- ZKSCAN5 (zinc finger with KRAB and SCAN domains 5)
- NUDT6 (nudix hydrolase 6)
- SIKE1 (suppressor of IKBKE 1)
- TIMM29 (translocase of inner mitochondrial membrane 29)
- KDF1 (keratinocyte differentiation factor 1)
- EIF2AK2 (eukaryotic translation initiation factor 2 alpha kinase 2)
- FGD6 (FYVE, RhoGEF and PH domain containing 6)
- SMG8 (SMG8 nonsense mediated mRNA decay factor)
- APH1A (aph-1A gamma-secretase subunit)
- ATOSA (atos homolog A)
- LYSET (lysosomal enzyme trafficking factor)
- SDR42E1 (short chain dehydrogenase/reductase family 42E, member 1)
- TNFRSF13C (TNF receptor superfamily member 13C)
- MEP1B (meprin A subunit beta)
- LEF1 (lymphoid enhancer binding factor 1)
- KCTD19 (potassium channel tetramerization domain containing 19)
- TMEM255B (transmembrane protein 255B)
- MRPL28 (mitochondrial ribosomal protein L28)
- STARD13 (StAR related lipid transfer domain containing 13)
- INO80B (INO80 complex subunit B)
- RGMB (repulsive guidance molecule BMP co-receptor b)
- POLDIP3 (DNA polymerase delta interacting protein 3)
- BACC1 (BPTF associated chromatin complex component 1)
- GLS2 (glutaminase 2)
- WAC (WW domain containing adaptor with coiled-coil)
- SLC25A38 (solute carrier family 25 member 38)
- JMJD6 (jumonji domain containing 6, arginine demethylase and lysine hydroxylase)
- SLC44A2 (solute carrier family 44 member 2 (CTL2 blood group))
- OSBPL11 (oxysterol binding protein like 11)
- EIF5B (eukaryotic translation initiation factor 5B)
- ERO1A (endoplasmic reticulum oxidoreductase 1 alpha)
- CCDC8 (coiled-coil domain containing 8 subunit of 3M complex)
- SPATA12 (spermatogenesis associated 12)
- KCNC3 (potassium voltage-gated channel subfamily C member 3)
- CCNL1 (cyclin L1)
- SPDYE10 (speedy/RINGO cell cycle regulator family member E10)
- CCDC68 (coiled-coil domain containing 68)
- SYPL2 (synaptophysin like 2)
- MDGA1 (MAM domain containing glycosylphosphatidylinositol anchor 1)
- PHKB (phosphorylase kinase regulatory subunit beta)
- AP3M1 (adaptor related protein complex 3 subunit mu 1)
- TRIM13 (tripartite motif containing 13)
- TROAP (trophinin associated protein)
- MPV17L (MPV17 mitochondrial inner membrane protein like)
- U2AF2 (U2 small nuclear RNA auxiliary factor 2)
- COIL (coilin)
- DENR (density regulated re-initiation and release factor)
- ZNF160 (zinc finger protein 160)
- MYCL (MYCL proto-oncogene, bHLH transcription factor)
- MZT2A (mitotic spindle organizing protein 2A)
- TRIM21 (tripartite motif containing 21)
- BCAS1 (brain enriched myelin associated protein 1)
- FKBP2 (FKBP prolyl isomerase 2)
- MICAL1 (microtubule associated monooxygenase, calponin and LIM domain containing 1)
- LRGUK (leucine rich repeats and guanylate kinase domain containing)
- MRPL36 (mitochondrial ribosomal protein L36)
- NAALADL1 (N-acetylated alpha-linked acidic dipeptidase like 1)
- ECT2L (epithelial cell transforming 2 like)
- NGFR (nerve growth factor receptor)
- ABCD3 (ATP binding cassette subfamily D member 3)
- THNSL2 (threonine synthase like 2)
- CCDC150 (coiled-coil domain containing 150)
- KPTN (kaptin, actin binding protein)
- TAOK3 (TAO kinase 3)
- SPRED2 (sprouty related EVH1 domain containing 2)
- KLHL9 (kelch like family member 9)
- ADAMTS3 (ADAM metallopeptidase with thrombospondin type 1 motif 3)
- B9D1 (B9 domain containing 1)

Set: F3
coagulation factor III (thromboplastin, tissue factor). This gene encodes coagulation factor III which is a cell surface glycoprotein. This factor enables cells to initiate the blood coagulation cascades, and it functions as the high-affinity receptor for the coagulation factor VII. The resulting complex provides a catalytic event that is responsible for initiation of the coagulation protease cascades by specific limited proteolysis. Unlike the other cofactors of these protease cascades, which circulate as nonfunctional precursors, this factor is a potent initiator that is fully functional when expressed on cell surfaces. There are 3 distinct domains of this factor: extracellular, transmembrane, and cytoplasmic. This protein is the only one in the coagulation pathway for which a congenital deficiency has not been described. Alternate splicing results in multiple transcript variants.[provided by RefSeq, May 2010] (NCBI Entrez Gene Database, 2152)
